Organism: Homo sapiens
Source: Harmonizome dataset LINCS L1000 CMAP Signatures of Differentially Expressed Genes for Small Molecules
Set type: small molecule perturbation
Association: gene-small molecule associations by differential expression of gene following small molecule perturbation
Measurement: gene expression by L1000 assay

Increased expression (52):
- 1060P11.3
- ABCC3 (ATP binding cassette subfamily C member 3)
- AK1 (adenylate kinase 1)
- AKR1C1 (aldo-keto reductase family 1 member C1)
- AKR1C2 (aldo-keto reductase family 1 member C2)
- AKR1C3 (aldo-keto reductase family 1 member C3)
- ALOX5AP (arachidonate 5-lipoxygenase activating protein)
- APOC1 (apolipoprotein C1)
- AQP9 (aquaporin 9)
- ASNS (asparagine synthetase (glutamine-hydrolyzing))
- CDH1 (cadherin 1)
- CFH (complement factor H)
- COL1A2 (collagen type I alpha 2 chain)
- CPA3 (carboxypeptidase A3)
- DDX3Y (DEAD-box helicase 3 Y-linked)
- ECM2 (extracellular matrix protein 2)
- EIF1AY (eukaryotic translation initiation factor 1A Y-linked)
- EPCAM (epithelial cell adhesion molecule)
- FAS (Fas cell surface death receptor)
- FBLN1 (fibulin 1)
- FCGRT (Fc gamma receptor and transporter)
- FOLR1 (folate receptor alpha)
- G0S2 (G0/G1 switch 2)
- GALNT12 (polypeptide N-acetylgalactosaminyltransferase 12)
- HSD17B4 (hydroxysteroid 17-beta dehydrogenase 4)
- IL1B (interleukin 1 beta)
- ITM2A (integral membrane protein 2A)
- ITM2C (integral membrane protein 2C)
- LPL (lipoprotein lipase)
- LRRC15 (leucine rich repeat containing 15)
- LRRC17 (leucine rich repeat containing 17)
- LTBP3 (latent transforming growth factor beta binding protein 3)
- MXRA5 (matrix remodeling associated 5)
- NUPR1 (nuclear protein 1, transcriptional regulator)
- PAM (peptidylglycine alpha-amidating monooxygenase)
- PKIA (cAMP-dependent protein kinase inhibitor alpha)
- PLS3 (plastin 3)
- PSENEN (presenilin enhancer, gamma-secretase subunit)
- PSPH (phosphoserine phosphatase)
- PTGDS (prostaglandin D2 synthase)
- SCNN1A (sodium channel epithelial 1 subunit alpha)
- SEL1L3 (SEL1L family member 3)
- SELENOP (selenoprotein P)
- SELENOW (selenoprotein W)
- SERPINF1 (serpin family F member 1)
- SLC1A1 (solute carrier family 1 member 1)
- SORD (sorbitol dehydrogenase)
- SPINT2 (serine peptidase inhibitor, Kunitz type 2)
- STEAP1 (STEAP family member 1)
- TMEM47 (transmembrane protein 47)
- TSPAN13 (tetraspanin 13)
- WFDC2 (WAP four-disulfide core domain 2)

Decreased expression (98):
- PFKFB3 (6-phosphofructo-2-kinase/fructose-2,6-biphosphatase 3)
- GADD45B (growth arrest and DNA damage inducible beta)
- RBM7 (RNA binding motif protein 7)
- CEMIP2 (cell migration inducing hyaluronidase 2)
- TBP (TATA-box binding protein)
- DDIT4 (DNA damage inducible transcript 4)
- KLF10 (KLF transcription factor 10)
- ADM (adrenomedullin)
- NET1 (neuroepithelial cell transforming 1)
- BTG1 (BTG anti-proliferation factor 1)
- CXCR4 (C-X-C motif chemokine receptor 4)
- PLK2 (polo like kinase 2)
- ARF6 (ARF GTPase 6)
- HES1 (hes family bHLH transcription factor 1)
- DUSP10 (dual specificity phosphatase 10)
- IER5 (immediate early response 5)
- KRT6B (keratin 6B)
- DNAJB1 (DnaJ heat shock protein family (Hsp40) member B1)
- SPRY2 (sprouty RTK signaling antagonist 2)
- SNAI2 (snail family transcriptional repressor 2)
- MCL1 (MCL1 apoptosis regulator, BCL2 family member)
- CXCL8 (C-X-C motif chemokine ligand 8)
- CDC20 (cell division cycle 20)
- CDCA4 (cell division cycle associated 4)
- INAVA (innate immunity activator)
- GTF2B (general transcription factor IIB)
- FOXO3 (forkhead box O3)
- YTHDF1 (YTH N6-methyladenosine RNA binding protein F1)
- PDGFA (platelet derived growth factor subunit A)
- TACSTD2 (tumor associated calcium signal transducer 2)
- ADAMTS5 (ADAM metallopeptidase with thrombospondin type 1 motif 5)
- RBM15 (RNA binding motif protein 15)
- ZFP36L2 (ZFP36 like 2 zinc finger CCCH-type)
- CDKN1B (cyclin dependent kinase inhibitor 1B)
- SMAD3 (SMAD family member 3)
- SMG8 (SMG8 nonsense mediated mRNA decay factor)
- IRS2 (insulin receptor substrate 2)
- FOXC1 (forkhead box C1)
- DUSP5 (dual specificity phosphatase 5)
- ADO (2-aminoethanethiol dioxygenase)
- SFRP1 (secreted frizzled related protein 1)
- NR4A2 (nuclear receptor subfamily 4 group A member 2)
- SGK1 (serum/glucocorticoid regulated kinase 1)
- CITED2 (Cbp/p300 interacting transactivator with ED-rich tail 2)
- BMP2 (bone morphogenetic protein 2)
- SC5D (sterol-C5-desaturase)
- CDK5R1 (cyclin dependent kinase 5 regulatory subunit 1)
- TBPL1 (TATA-box binding protein like 1)
- NUP62 (nucleoporin 62)
- MED17 (mediator complex subunit 17)
- MYC (MYC proto-oncogene, bHLH transcription factor)
- DUSP6 (dual specificity phosphatase 6)
- PHLDA1 (pleckstrin homology like domain family A member 1)
- GNAI1 (G protein subunit alpha i1)
- SIK1 (salt inducible kinase 1)
- CD24 (CD24 molecule)
- SERTAD2 (SERTA domain containing 2)
- NGDN (neuroguidin)
- FZD7 (frizzled class receptor 7)
- DUSP4 (dual specificity phosphatase 4)
- IGF2BP3 (insulin like growth factor 2 mRNA binding protein 3)
- JAG1 (jagged canonical Notch ligand 1)
- NXT1 (nuclear transport factor 2 like export factor 1)
- FOXJ3 (forkhead box J3)
- SERPINB2 (serpin family B member 2)
- IER2 (immediate early response 2)
- CCNE2 (cyclin E2)
- GEM (GTP binding protein overexpressed in skeletal muscle)
- CDC25A (cell division cycle 25A)
- TFAP2A (transcription factor AP-2 alpha)
- NFIL3 (nuclear factor, interleukin 3 regulated)
- CEBPB (CCAAT enhancer binding protein beta)
- FOXO1 (forkhead box O1)
- ARL4C (ARF like GTPase 4C)
- WEE1 (WEE1 G2 checkpoint kinase)
- DNMBP (dynamin binding protein)
- AREG (amphiregulin)
- PTPRO (protein tyrosine phosphatase receptor type O)
- GATA6 (GATA binding protein 6)
- DKK1 (dickkopf Wnt signaling pathway inhibitor 1)
- CDC42EP3 (CDC42 effector protein 3)
- PTGER4 (prostaglandin E receptor 4)
- JADE2 (jade family PHD finger 2)
- FASTKD5 (FASTK mitochondrial RNA regulator 5)
- THBS1 (thrombospondin 1)
- TFAP2C (transcription factor AP-2 gamma)
- CDC42EP4 (CDC42 effector protein 4)
- FOSL1 (FOS like 1, AP-1 transcription factor subunit)
- TIPARP (TCDD inducible poly(ADP-ribose) polymerase)
- AHNAK2 (AHNAK nucleoprotein 2)
- BMP4 (bone morphogenetic protein 4)
- E2F2 (E2F transcription factor 2)
- MAFF (MAF bZIP transcription factor F)
- ETS2 (ETS proto-oncogene 2, transcription factor)
- AHR (aryl hydrocarbon receptor)
- NFKBIA (NFKB inhibitor alpha)
- NUP85 (nucleoporin 85)
- PHLDA2 (pleckstrin homology like domain family A member 2)

Gene set: BRD-K92571446_WZ-3105_MDAMB231_3_h_10_um
